# Acetazolamide-47 mg/kg in Corn Oil-Rat-Kidney-3d

Organism: Rattus norvegicus
Source: Enrichr library DrugMatrix
Set type: genes differentially expressed in rat or human cells and tissues after a compound
Resource: https://ntp.niehs.nih.gov/drugmatrix/

Up-regulated or higher (315):
Acadl, Adra1b, Auh, Aif1, Amfr, Amhr2, Anapc11, Ankrd13c, Anxa1, Apoa1, Aspa, Atp5f1c, Atp5mc1, Atp5pb, Atp5po, Atp6v0b, Atp6v1f, Atraid, Bbs2, Bckdhb, Bcl7c, Bdh2, Bet1, Bola1, Bri3,
Brk1, Bud31, C18h18orf32, C1h11orf58, C1h9orf85, C1qa, C1qb, C1qc, C5h1orf174, C5h1orf210, Capn15, Cbr4, Ccng1, Cct2, Cdk1, Chchd3, Chd1l, Chst10, Ciao2a, Cib1, Cinp, Clns1a, Clta, Cltrn, Clybl,
Cmbl, Cnih4, Cnn3, Commd6, Comt, Cope, Coq3, Cox14, Cox7b, Cpeb4, Crem, Cryzl1, Cstb, Ctsh, Dapk1, Dcn, Dctpp1, Dcxr, Ddit4l, Defb1, Dnaja2, Dnajc15, Dph3, Dpys, Dusp11,
Eef1b2, Eef1e1, Egf, Eif2s1, Eif2s2, Eif4a1, Eif4e, Emb, Emc2, Emcn, Erlin1, Ezr, Fam111a, Fam120a, Farsb, Fbxo9, Fcgr3a, Fmc1, Fth1, Fxyd2, Gadd45gip1, Gbe1, Gchfr, Gclm, Ggh,
Ghdc, Glrx3, Gng13, Gnpnat1, Gpx8, Grpel1, Gsta2, Gstp1, Gtf2h5, Hacl1, Hccs, Hdhd2, Hdip1, Hmga2, Hmgb1, Hnmt, Hoga1, Hopx, Hpgd, Hprt1, Hsd17b10, Hspbap1, Hspe1, Hypk, Ibsp,
Immt, Itm2c, Itpa, Katnbl1, Kcna2, Kgd4, Krt7, Lactb2, Lage3, Ldhal1, LOC100910973, LOC690109, Lrrc42, Lsm3, Ltap1, Luc7l2, Lyz2, Manf, Mat2b, Mcee, Mcrip2, Med21, Mgat3, Mgp, Mgst1,
Mmp14, Mrpl11, Mrpl14, Mrpl16, Mrpl21, Mrpl28, Mrpl32, Mrpl41, Mrpl53, Mrpl9, Mrps23, Mrps33, Mrps35, Mrps5, Mrps7, Msrb1, Mterf4, Mybpc3, Nap1l4, Naxd, Naxe, Ncbp1, Ndufa10l1, Ndufa3, Ndufb11,
Ndufb5, Ndufb8, Ndufs6, Nme2, Nop10, Nxt1, Oas1k, Ovca2, Pabir1, Paxx, Pbld1, Pcmtd2, Pdcd2, Pdcd6, Pdcd6ip, Perp, Pet100, Pex39, Pex5, Pfdn1, Pfdn5, Pgcka1, Phpt1, Pkd2, Pkib,
Pklr, Plaat3, Pnrc2, Polr2g, Pop5, Popdc2, Ppa1, Ppie, Ppp1ca, Ppp1cb, Prpsap2, Psma2, Psma6, Psmb10, Psmb3, Psmb4, Psmb7, Psme1, Psme2, Rab29, Rab5if, Ran, Rarres2, Rbis, Rbp1,
Rdh16, RGD1561181, RGD1565157, Rhoc, Rnaset2, Rnls, Rpl10, Rpl13a, Rpl29, Rpl32, Rpl35a, Rps10, Rps11, Rps17, Rps19, Rps3a, Rps5, Rps6, Rps7-ps20, Rps8, Rpsa, Rrp7a, RT1-Da, S100a16, S100a4,
Sar1b, Scoc, Sctr, Selenof, Selenoh, Selenow, Sertad1, Skic8, Slc7a12, Slc9a3, Slco1a1, Smad5, Snrnp27, Spcs3, Spp1, Srrm2, Ssc4d, St3gal6, Stmn1, Sub1, Tacc3, Tacr1, Tagln, Tarbp2, Tbca,
Tbce, Tceal9, Tgoln2, Thap4, Timm10, Tmem11, Tmem147, Tmem14c, Tmem208, Tmem256, Tmem50a, Tmlhe, Tnf, Tnfsf12, Tpd52l2, Tprkb, Trir, Tsc22d3, Tsku, Ttc1, Txndc12, Txndc15, Tyrobp, Ube2b, Ubl3,
Ubxn6, Ugp2, Umod, Uqcc2, Uqcrh, Use1, Usp2, Uxt, Vps29, Vps51, Washc3, Wtap, Xylb, Yipf1, Zfp746

Down-regulated or lower (285):
Tpcn1, Taldo1, Dio1, Coa5, Smpd1, Txnip, Pts, Dpp4, Cx3cl1, LOC103690178, Lrp2, Vdac2, Iah1, Mpc1, Rpl6, Clpx, Cpq, Slc25a10, Snx5, H1f0, Tuba1b, Tcp1, Ndufb10, Tmed9, Psma1,
Map4k3, Mbd3, Btg2, Rbm8a, Stip1, C17h6orf62-ps1, Abca2, Dgkg, Ehd1, Tpt1, Clp1, Dao, Fbxw5, Igsf11, Glb1, Ndufa5, Ren, Haao, Adamts1, Nipsnap1, Atp1b1, Rab11b, Apoe, Mogs, Hmgn1,
Cyp2e1, Slc25a3, Copb2, Nherf1, Acta2, Stradb, Fads1, Crat, Hspa5, Fgf9, Palm2akap2, Selenop, Phb2, Igfbp2, Tpp1, Cotl1, Rpl12, Paqr6, Pgk1, Manba, Bsg, Alb, Plbd2, Prelid1, Adss2,
Sptbn1, Sft2d2, Tmem51, Nrep, Kiaa1191, Furin, Ciapin1, Camk2n1, Tns1, Gpx3, Acy1, Slc22a18, Slc25a4, Etnk1, Hspa8, Plekhb2, Igfbp5, Acsm2, Sod1, Hadhb, Ehhadh, Atp6v1a, P4hb, Sult1c2a, Ap2m1,
LOC685548, Timm21, Churc1, Hsbp1, Thada, Sae1, Pdia3, Wsb2, Nedd4, Sft2d1, Akr7a3, Mpp1, Ubqln1, Glul, Atp6ap2, G6pc1, Depp1, Id3, Txn1, Dus1l, Acsl3, Tff3, Acadvl, Hnrnpm, Apoo,
Bckdk, Sdhb, Btbd2, Bex3, Cfl1, Slc22a2, Npm1, C13h1orf115, Ak3, Crtap, Abhd17c, Ppp1cc, Ppp2r1b, Lrpap1, Acyp1, Nfe2l2, Akr1a1, Acaa1b, Mtarc2, Snx3, Hao2, Mpst, Thnsl2, Med25, Epcam,
Pgrmc1, Aldh6a1, Gal, Gsta3, Zfp36l1, Nudt4, Fuom, Gc, Hsd11b2, Agxt2, Cisd1, Sgta, Fahd1, Calb1, C1qbp, Ccdc47, Enpep, Eef2, Uqcrc2, Ndufv2, Slc19a1, Papss2, Fahd2a, Atp5mc2, Slc3a1,
Rraga, Pcbp1, Dusp3, Rnf10, Wdfy1, Col4a5, Nid2, Eps8, Nit1, Cisd3, Wfdc2, Fos, Cxxc5, Prph, Hadh, Acss2, Pck1, Jun, Atrnl1, RGD1564906, Cd63, Fbp1, Acsl4, Tubb4b, Acox1,
Ctbp1, Nudt16l1, Tsc22d1, Gatm, Sparc, Pnrc1, Slc6a18, Wbp2, Glmp, Cyb5a, Retsat, Eif4g2, Lamp1, Trim35, Ddc, RGD1565889, Uso1, Rbpms2, Rnpep, Puf60, Atp5mc3, Sostdc1, Araf, Rtl8a, Ethe1,
Aifm1, Serp1, Ip6k1, Mgll, Slc4a4, Acadm, Crym, Tspan3, Pttg1ip, Grn, Pyroxd2, Fbxw11, Rnf5, Zfp36, Osgin1, Rpl39, Gdi2, Mrps12, Ctdsp1, Calm3, Slc17a5, Sdcbp, Cycs, Plpp3, Slc37a4,
Gstt3, Snw1, Bkgd, Fmo1, Grhpr, Cbx6, Mrfap1, Tst, Prdx1, Gclc, Sumo3, Folr1, Msmo1, Ndrg1, Eif5, Pkig, Ptpa, Slc22a12, Abhd14b, Odc1, Csde1, Ndel1, Pah, Tgm2, Acaa2,
Rnasek, G0s2, Slc27a2, Inmt, Atp6v1c1, Dmac2, Psmd2, Rack1, Sert1, Cox5a
